# ZSTK-474

Organism: Homo sapiens
Source: Enrichr library LINCS L1000 Chem Pert Consensus Sigs
Set type: genes differentially expressed after treatment with a drug or compound
Resource: https://maayanlab.cloud/sigcom-lincs/#/Download

Up-regulated or higher (246):
ABCA1, ACVR1B, ADD3, ADGRF5, ADGRG6, AHNAK, AHR, ALDH1A3, ALDH6A1, ANKRA2, APEX1, APOD, ARID5B, ASPM, ATG14, ATP5MC2, ATP9A, AXL, BACH1, BAZ2B, BNIP3L, BPTF, BRD8, BTG1, C1RL,
C2CD5, CALCOCO1, CAMK2N1, CAMLG, CBLB, CCDC28A, CCN2, CCNG2, CD55, CD9, CD93, CDK19, CDKN1B, CEP68, CHIC2, CHN2, CHRDL1, CIRBP, CITED2, CLEC2B, CRABP1, CRBN, CREBL2, CRIPT, CST1,
CST3, CTSF, CUL4B, CXCL12, CXCL14, DAAM1, DEPTOR, DUSP4, DUSP6, EAPP, EDN3, EFEMP1, EFNA1, EIF3E, EIF3F, EIF3L, EIF4B, EMP2, EPS8, ERBB3, ETV1, EVA1B, F2R, F2RL1, FAXDC2,
FCGBP, FOXN3, FOXO4, FRAT1, FRYL, FXR1, GABARAPL2, GCC2, GRB7, GRN, GSTZ1, HAUS4, HBP1, HMGA2, HMGB2, HMGB3, HNMT, HNRNPA1, HSD17B11, HSD17B2, ID4, IFI16, IFITM1, IFITM2, IGBP1,
IGF1R, IMPDH2, ING4, INHBB, IRF2, IRS2, ITGB5, JADE2, JARID2, JMJD1C, JUP, KCNJ2, KCNN4, KCTD3, KDM3A, KIF14, KIF20A, KLHDC2, KLHL24, KRAS, LAMA4, LDB2, LEPROT, LETMD1, LMBRD1,
LPAR1, LXN, LZTFL1, MANSC1, MARCKS, MARCKSL1, MAT2B, MGLL, MMRN1, MNT, MT1E, MT1G, MT1H, MT1HL1, MT1X, MT2A, MUC2, MXI1, MXRA8, MYC, MYLIP, MYOF, NAP1L1, NBR1, NDC80,
NEDD9, NOP53, NT5E, ORAI3, OXTR, PAN2, PAPSS2, PBX1, PCBP2, PCMTD2, PDCD4, PDGFD, PEX2, PFDN4, PFDN5, PHF3, PHLPP1, PIGP, PIK3IP1, PLAT, PLEKHA5, PLSCR4, PNRC1, POLD4, PPP2R5C,
PSIP1, PSMG2, PTCH1, RAB13, RB1CC1, RBMX, RGS5, RIN2, RNMT, RPL35A, RPS4Y1, RPS6KA5, RTN2, SCNN1A, SELENOP, SGK1, SH3BGRL, SINHCAF, SLC24A1, SLC35E2B, SLC38A2, SMAD3, SMPDL3A, SORL1, SOX11,
SOX4, SPINK4, SPOCK1, SPRY1, SPRY2, SPSB3, ST6GAL1, STMN1, STON1, SYF2, SYT1, TBL1XR1, TCF4, TCN1, TFAP2C, TFPI, TFPI2, TGFBR2, TGIF1, TIMP3, TIPARP, TM4SF1, TMBIM4, TMEM50A, TMEM59,
TMT1A, TNFSF10, TPBG, TRIB2, TRIM2, TRIM8, TRIOBP, TSC22D1, TSPAN4, TST, TUBA1A, TXNIP, UBE2B, WDR45, WDTC1, WEE1, YPEL1, YPEL5, ZMYND8, ZNF217, ZNF277

Down-regulated or lower (238):
ABCB6 ACACA ACAT2 ACLY ACSL1 ADM AGT AK1 AKR1B10 AKR1C1 AKR1C2 ALDOC APOB ARG2 ARPC5L ASNS ATF3 ATF4 ATF5 ATG101 ATP6V0B BAG2 BHLHE40 CARS2 CBS
CCDC86 CCL20 CCNE1 CDC25A CDC6 CDH1 CDKN1A CDR2L CEBPG CHAC1 CHCHD3 CHORDC1 CIDEC CLIC3 COL5A1 CSTA CTPS1 CXCL8 CYCS CYP1B1 CYP51A1 DBI DDIT3 DDIT4 DDX39A
DHCR24 DHCR7 DHDDS DHRS2 DHX29 DNAJA1 DNAJB1 DONSON EBP EIF4EBP1 EIF4G1 ENAH ENO2 ENO3 EPHX1 FAM50A FASN FEN1 FKBP14 FLAD1 FOLR1 FTH1 G0S2 G6PD GAL
GALNT3 GBP1 GCLM GDF15 GFPT1 GLRX2 GLS GOT1 GPC1 GPI GRWD1 GUCY1A1 HACD1 HILPDA HMGCS1 HMOX1 HRAS HSD17B12 HSPA14 HSPA1A HSPA4L HSPA5 HSPA6 HSPA9 HSPB8
HSPH1 IDH1 IDH3A IDI1 IFI30 IFRD1 IKZF1 IL1RN IL32 INSIG1 IRAK1 ITGAE JMJD6 KCTD5 L1CAM LCN2 LCP1 LMO4 LONP1 LRP8 LRRC59 LSS LTF MAK16 MALL
MCM10 MICALL1 MLLT11 MMP12 MOCOS MRTO4 MSMO1 MSX1 MTERF3 MX1 MYBL2 NAA15 NCLN NGRN NOP2 NOP56 NQO1 NSFL1C NUP58 ODC1 P4HA2 PCDH9 PCK2 PCOLCE2 PDE4DIP
PDXK PFN2 PGC PGD PHGDH PHYH PIR PLOD1 PLOD2 PMAIP1 PNO1 PNP POPDC3 PPIF PPP1R3C PREB PSAT1 PSMD12 PSMD13 PSMD14 PYCR1 RAB5IF REG1A RIOX2 RNF6
RPS6KA1 RRAGD RRBP1 RRP12 RRS1 S100A10 S100A8 SCARB1 SCD SCML1 SDF2L1 SERPINH1 SFMBT1 SFN SH3TC1 SLC16A1 SLC1A4 SLC2A6 SLC31A1 SLC39A14 SLC3A2 SLC5A6 SLC7A1 SLC7A5 SLC7A6
SLN SLPI SMCO4 SNRPA1 SPP1 SQLE SRM SRPRB SRSF7 STC2 STIP1 TAGLN TAP1 TATDN2 TCL1A TFRC THUMPD2 TIGAR TIMCC TIMM17A TMEM38B TMX2 TNNC1 TPD52 TRIB3
TRIM16 TSLIG3A TSPAN8 TUBA4A TUBB2A TUBB6 TUBG1 UCHL3 UPP1 VLDLR WWC1 XPOT ZNF274
